# CENPP

Organism: Homo sapiens
Source: CM4AI KOLF21J CRISPRi Gene Perturbation Atlas, Harmonizome

Up-regulated genes (396):
ABHD11, RAG2, KCTD7, RPS3A, RHD, DRC3, BTG4, DLEC1, GABRA1, SMIM10L2B, CHRNB2, FBXO48, PGM2, GFI1B, GRIK3, SEPTIN1, CDC42BPG, TSPYL2, KCND3, GPRASP1, CDK3, TRIM34, PSD, FBXO47, SDCBP2,
OR2L2, LDHA, PUM1, TUBGCP6, SEMA3B, ADAMTS13, MIEF1, FAS, HARBI1, IL17RE, STAR, IFI6, NPPB, UBE2D4, RNF43, GCOM1, NT5M, ZNF831, IFFO1, RP1L1, GRAMD1C, ICAM4, COL19A1, GOLGA8H, C19orf44,
XYLT2, DNAH6, C1QTNF3, ANKRD2, BBOF1, UPK1A, RASA4B, ZNF471, LDLRAP1, CTSO, FIBCD1, FRMPD1, POLM, ZNF382, ADAMTS9, HLA-DRB1, CCDC183, NLGN3, GALK1, GARIN1B, LIMS2, DEPDC7, ABLIM3, APOA1, ADAMTS5,
RASSF1, HCN3, AAAS, LYPD1, SERTAD1, CHD5, SHISA7, TMOD1, RHEBL1, LNP1, NISCH, GJA4, ZBTB16, PEPD, BBS10, FRG1, ZNF473, MOCS3, ZNF563, POSTN, CDC20B, OTOG, MCOLN3, PIWIL1, PARP10,
TMEM204, C16orf54, SLC4A2, SULT6B1, FLT3LG, TMPRSS13, GPX5, LRP2, SERTAD4, SH3BP5L, PRKG2, EMC6, SLC23A1, AP5S1, ZNF829, TMPRSS5, NRK, RCHY1, TIFA, TMEM129, PKP3, ZSCAN1, ANPEP, TNIP1, LRRC51,
EIF3K, NDRG2, TMEM79, SYT4, DCDC2B, ZNF98, UBAP1L, EXO1, C16orf86, GAK, TMEM145, SLC6A9, KLK10, PRRT1B, VENTX, USP35, ULBP3, LRRK2, SNAPC2, GDA, ABCA2, REXO4, GJC3, DET1, MIP,
ZP3, DNAJC14, MAFA, ZSCAN16, JUN, PDZD9, SLC16A11, COL8A1, GNA13, SLC13A4, XKRX, SLC12A3, GTF3A, OR4D1, POLR3H, HIGD1B, NFKB1, DRD3, OPTC, UAP1L1, FKBP2, ESRRB, SPATS2L, GRIN3A, TRIM62,
TAMALIN, C1orf56, CUL9, PRAM1, CCDC63, INSYN2B, CSMD3, MYBPHL, ZNF469, EPSTI1, TSSK6, FGFR3, XKR7, SLC8B1, NIPSNAP1, SUSD5, AIFM2, SLC46A3, PVALB, ZNF653, GPR55, SPACA9, P2RX5, CDHR1, CROCC,
RDM1, UGT1A8, ZBTB6, JOSD2, SPHK1, TRIL, LTB, FBXW12, SLC46A2, UROC1, DNAH2, CALHM2, IFFO2, F8A1, ZNF550, ITGB4, APBA1, DSC3, NOS3, CGB7, ALDH1L1, SH2D5, FBXO24, EFEMP1, SPDYE1,
ZNF77, DNAI3, GDF15, CHST15, GLDN, KLF8, PDYN, MCAT, ONECUT1, NLRP1, DXO, KLHL31, GRK7, COLQ, CCDC88B, MED29, C17orf114, CRACDL, PDGFRB, NOXA1, SLC7A5, GPR12, PCDHA5, CDK15, AVIL,
CDC42EP4, NDEL1, SIX1, RAB33B, ZNF771, SOX8, ITGA11, NAALADL2, GDPD5, SNAI1, TMEM191C, FKBP6, MMP26, PRR15, SLC10A4, BMF, LDAH, NGF, FTSJ3, DAB2, FBP2, PTAFR, DNALI1, SLC49A3, LRRC2,
CACNG2, VIL1, IQCE, TTC7B, KBTBD12, KREMEN2, TET2, PAPPA, HCN2, GLIS1, LMLN, ELL3, EML3, HSBP1L1, STAC2, SYT7, H3C1, TMEM114, DUSP4, RELA, SPRR2F, RFX8, CYP2B6, MOAP1, ADGRD2,
LRP10, NHLH2, MSANTD7, ANO1, AGA, TAS2R30, C16orf89, CTPS2, KDM4D, UBE2A, RANGAP1, DGKA, TENT5D, FAM78A, ZNF853, GDF3, SPDEF, ZNF671, LXN, AJAP1, SMIM22, DZIP1, BGN, RAI1, TAC1,
TG, LRRC66, RNF128, TTLL3, ASTE1, GABRA2, SCAND3, PLAAT2, MYPN, KITLG, ANKRD63, MYH2, PIWIL2, MERTK, STMN2, EDDM13, MRO, USP30, CC2D2B, SLA, ZNF777, KDM5C, TRPM6, FAM50B, TSNAXIP1,
HOMER3, PRSS3, CFAP91, UBE2L5, SGSH, LHCGR, VSX2, VASH1, TMEM187, TMOD4, WNK2, TDRD10, ARHGEF6, BCL7A, BUB1B, TMEM42, RNASE1, PDE4A, ECM2, ERV3-1-ZNF117, COQ6, MEAK7, C3, MSC, CC2D1A,
NEIL1, FAM43A, ANGPTL4, NMBR, REM2, ZXDB, SETD9, SMCO4, BHMT, RAMACL, VPS9D1, HSD17B8, ADAM28, GSKIP, SLITRK6, SUGP1, CADM3, ZNF70, GLRA1, SULT1A2, CARD14
